Response to virus (host dependency factors) in GXRCas9, Virus: HIV (Human immunodeficiency virus) 0.025 MOI
Homo sapiens, BioGRID ORCS

The authors screened CD4+ T cells in which HIV infection leads to GFP expression and used FACs sorting to identify host genes important in facilitating HIV infection

Cells: GXRCas9 (Lymphoma or Leukaemia Cell Line)
Setup: Virus Exposure, 6 Weeks, Virus: HIV (Human immunodeficiency virus) 0.025 MOI
Phenotype: protein/peptide accumulation
Library: Human Activity-optimized genome-wide library (CRISPRn, knockout, Cas9)
Format: Pool, phenotype screen
Genes scored: 18387
Analysis: Log2 Fold Change (L2FC)
Hit criterion: Score.1 (Log2FC) > 2.0
Study: Park RJ (2017), PMID 27992415

Hits (5):
- CD4 (CD4 molecule): Log2FC 11.7
- ALCAM (activated leukocyte cell adhesion molecule): Log2FC 4.76
- TPST2 (tyrosylprotein sulfotransferase 2): Log2FC 4.23
- CCR5 (C-C motif chemokine receptor 5): Log2FC 2.98
- SLC35B2 (solute carrier family 35 member B2): Log2FC 2.87
